pyrazinamide mus musculus gpl6246 gse48027 chdir (part 1 of 4)
Mus musculus, Enrichr library Drug Perturbations from GEO 2014

Study: GSE48027
Set type: genes differentially expressed after treatment with a drug or compound
Resource: http://www.ncbi.nlm.nih.gov/geo/

Up-regulated or higher (2629):
Vrtn, Or6c3b, Sema3f, Rgcc, Aknad1, Acox1, Enox1, Rerg, Smad9, Ms4a13, Stx19, Castor2, Dock6, Fbxl7, Arhgap40, Ucp3, Rpf2, Nkx3-2, Qki, Mab21l2, Scp2d1, Rspo4, Fbp1, Or10al7, Nnat,
Mylk4, Tas2r119, Or2av9, Cltb, Kcna1, Pdcl, Zfp839, Or8g23, Tnr, Bub3, Krtap6-3, Dnmt3b, Gata3os, Zfp125, Tas2r117, Rbpms2, Or52n4b, Slc6a14, Zscan5b, Twist1, Ahctf1, Samd7, Vstm4, Zkscan4, Or6aa1,
Ccdc92b, Otud6b, Ckmt1, E130201H02Rik, NAT6, Fancb, Scgb3a2, Slc12a3, Gcnt2, Tspan15, Fcrl2, Sptbn4, Abo, Ucp1, Mir703, Hoxa5, Nes, Zp2, Or2ak5, Rnf167, Mplkipl1, Or5o1, Fev, Epha6, Fam181b,
Brsk1, Atg101, Ccl24, Or51k2, Snora75, Nkx6-3, Uchl1, Fcer1a, Eef1a2, Spdya, Dusp6, Arhgap36, Vmn2r65, Gm9920, Ubxn2a, Or51b6, Fsd2, Mcpt2, Fam47c, Or1l4, Ahnak2, Crim1, Pcgf5, Mir551b, Med29,
Rab5a, Ppp4r3c1, 1500002F19Rik, Gm382, Nherf2, Ctrb1, 2900041M22Rik, Or10v1, Nat8l, Acly, Map7d2, Ywhaq, C1galt1c1, Pou3f4, Tceal5, Cyp3a57, 2900092C05Rik, Tmem64, Aldh8a1, Gm5142, Or8c11, Rnase2a, Traip, Sox7, Gabrb2,
Spink13, Trarg1, Ky, Alas2, H2aj, Or4c122, Psapl1, Spopfm2, Serpinb6e, Plcz1, Zbtb44, Auh, Tspan8, Smim48, Tsr3, Calu, Grb2, Nkain2, Fignl2, Agtr1a, Or8w1, Maged2, Mir297b, Tnnc1, Cdo1,
Garin4, Piezo2, Mybpc1, Foxb1, Xirp2, Ldhc, Hnrnpab, Cited2, Espnl, Lce3b, Clcnka, Gm7634, Klf4, Fabp4, Klhl41, Mir203, Nrg4, Cspp1, Odc1, Lama4, Timm17a, Asb9, Snord115, Rbm31y, Ifrd1,
1600012P17Rik, Gdf5, Vmn1r226, Pcolce2, Ybx2, Cgn, Or4p20, Meis1, Myh14, Hba-a2, Rgs5, 4930421P07Rik, Or4c112, Aldh1a1, A830039N20Rik, Or6c213, Cox17, Xrcc6, AU015228, Ccdc202, Foxo4, Sptssa, Slx1b, Fam217b, Oaz1-ps,
Hadhb, Cabp1, Mog, Trdn, Nat8f1, Zcchc17, Ntn4, Acer2, Ppp1r2-ps7, Hnmt, Or5b108, Ces2g, Gm12888, Nudt11, Krt33a, Styxl2, Paqr9, 1700010B08Rik, Pgk2, Rasd1, Or52b2, Cct8l1, 2810032G03Rik, Mir495, Sub1,
Calcoco2, Slc35g2, 2610528J11Rik, Alpk2, Defb29, Tfrc, Rita1, Ccdc117, Spdye4a, Cetn4, Or12j5, Gnat3, Zfp61, Rasgrf2, Flvcr2, 9430053O09Rik, Gm10280, Dntt, Nlrp5, Or10g7, Prps1, Hoxb6, Arhgap12, Vmn2r78, Scn2a,
Yipf4, Grb14, Akr1c14, Uhmk1, Or13c7, Slc12a6, Csrp1, Chst8, BC005624, Ung, Gemin6, Cd320, Tmem235, Prkcz, Kcnd3, Or10d1c, Lingo3, Dhrs13, Ube2h, Amy2a4, Ifnb1, Palm3, Gm3893, Bpifb9b, Cyp2t4,
Tex19.2, Gzmd, Or4c126, Mir126a, Syne2, Vmn1r76, Acmsd, Kbtbd12, Naa38, Gm7168, Efhd1, Lhfpl3, Maoa, Rtp1, Sult2a8, Peg12, Klf9, Zfp422, Sh3bp5l, Mir296, Cyp2g1, Ptx3, Mnx1, Etv4, Terb2,
Trpc6, B4galnt3, Macrod1, Gprc5a, Or2m13, Wif1, Gm6133, Or5g26, Fos, AU018091, Tspan2, Aqp6, Wnt7a, Rps27rt, Chit1, Cyp2e1, Tmem11, Vmn1r48, Dmac2, Kbtbd11, Paqr7, Smyd1, Txnip, Iqschfp, Kirrel2,
Vmn1r49, Vmn1r8, Bex2, Dbi, BC051070, Krt6a, Trim72, 9430041J12Rik, Serpinb3d, Lipi, Or52z14, Taldo1, Slc26a5, Nudt10, Snord73a, Cabp2, Cfl2, Or13p4, Prss43, Rnf138, Zc2hc1b, Atxn7l3b, Kcnc2, Sall3, Pdgfrb,
P4ha2, Or10a5, Ces1g, Ddx47, Mir132, Ctsa, Sacm1l, Or14c40, Fnbp1l, Tmem169, AB041806, Tafa4, Plpp1, Or8g34, Slc7a13, Supv3l1, F13a1, Vegfc, Tmem101, Ranbp3l, Galntl5, Dppa5a, Mir678, Mutyh, Brms1,
Mrto4, Entpd5, Nhlh1, Gm9, Actc1, Patl2, Vmn1r229, Eif1, Zfp637, Dct, Meikin, Gpatch11, Abcg5, Tbcb, Mtcl1, Or7g19, Gm4567, Zfp395, Krt4, Myct1, Sprr2b, Ldoc1, Vmn2r68, Gm19331, Mir325,
Stxbp4, Cyp2w1, Zscan21, Grik3, Serpinb10, Cryba2, Mir9-3, Pigyl, Or2t46, Mmd, Slfn3, Lgi1, Prss35, Emc9, 1700008P02Rik, B330016D10Rik, Cd209a, Six2, Taf13, Mir301b, Mrpl18, Ampd1, Or6c201, Kif1c, Tmem198,
Sox4, Cdc42bpa, Or56b2, Skor1, Syt4, Acvrl1, Ttn, Sec62, 2810459M11Rik, Cngb1, Plvap, Mfn2, Srsf4, Ube3a, Sult2a6, Lrrc38, Gm10768, Cimip1, Septin10, Vmn2r23, Rimbp3, Bcl2l15, Mir335, Gm6600, Slc35e3,
Myoc, Vmn1r186, Adrb1, Lao1, Coxfa4l2, Tcf21, Zfp28, Marchf2, Slc38a3, Col6a5, Cfap97d1, Yif1a, Mir1a-1, Vcl, Mir27a, Txnl4a, Ralbp1, Esm1, Zfp180, Pald1, Pakap, Or13d1, Parn, App, Spopl,
Cnpy4, Slc22a19, Slc36a3, Wdr54, Cyp2c23, Lpar3, Magea13, Crp, Epx, Pip, Dusp4, Glipr1l1, C79130, Pnpla3, Pomp, Dppa4, Tjp1, D330041H03Rik, Ptgds, Inhbc, Or8b52, Dppa2, Ift57, C130036L24Rik, Snord14a,
Robo2, Or4f61, Bcr, Isl1, Sptlc1, Mgll, Slc6a2, Lamc2, Pigg, Pabpc1, Cd209c, Slc25a4, Smco2, A330023F24Rik, Kcna4, Hacd1, Armcx1, Mrps10, Armh4, Tex11, Or9i14, Tead1, Prr23a3, Eed, Tdh,
Prelp, Ppp1r1b, 3425401B19Rik, Fshb, Aspn, Crlf1, Fem1al, Nalf1, Rtl8b, Slc22a20, Slc35g3, Il17c, Or8k37, Or8b43, Tspan3, 4930555K19Rik, Gng10, Diras1, Lce1m, Denr, Olfr100, Mocs3, LOC100038422, Or7g21, Gucy1a1,
Prtn3, Slc6a13, Chrna9, Pate6, Hoxd9, Agtr1b, Tmod3, Map3k11, Hrh1, Tmem100, Noazfp, 4930563E22Rik, Iscu, Lifr, Gadd45a, Atf7ip2, Zfp950, Pramel25, Rtn2, Ubxn10, Cdkn1c, Obp2a, Ssxb13, Ddx25, Gcm2,
Hspb1, Prl8a6, Tek, Tdpoz2, Mir224, Mast1, Or5p69, Map2k5, Dmpk, Mir194-2, Acss2, Pkn3, Golim4, Vamp3, Dcpp2, Acot2, Mir23b, Gm10857, Pmis2, Fer1l4, Adh6-ps1, Casd1, Frmpd1, Gm13981, Ppfibp1,
Tspan6, Btbd3, Xpc, Or1e19, Tomm40l, Gabrd, Iah1, Vmn1r15, Exoc3, Otog, Tmem191, Ddx18, 2310001K24Rik, Ppp1r17, Rps3a1, Lman2l, Mirlet7c-2, Psip1, Spns1, Aldh6a1, Cdc26, Zfp786, Plin1, Or4p22, Suclg2,
Ces2e, Saysd1, Abtb1, Fmo1, Klf16, Col19a1, Or5h18, H19, Mir341, Lrrc4b, Eml1, Snora26, Sprr2a3, Adamts16, Rbm6, Cbr1, Gnai3, Myom2, Iftap, Myh15, Rec8, Ano5, Slc38a5, Bhmt, Tll1,
4930448K20Rik, Fosb, Ctnna1, Rny1, Spaar, Gria1, Akr1d1, Rbp2, Neurod4, Steap3, Adm, Eif2s3y, Mturn, Hes2, Mmaa, Ubxn7, Pebp4, 1700067P10Rik, Fam110c, Tmem204, Ibsp, Efna1, Or8b46, Hoxb13, Bmx,
Engase, Npr3, Ppp1r2-ps3, Cacna1s, Serinc1, 4930483J18Rik, Mir434, Ift70b, Mir433, Gsdma, Hsd17b4, Adamts8, Flt1, Srsf1, Dydc1, 7120432I05Rik, Zfp791, Zcchc3, Ybx1, Rtn4rl2, Samd12, Or6c2, Bdnf, Cyp1a1, Acbd5,
Ccdc92, Fam90a1b, Aqp12, Etos1, Gm10190, Zfp316, Hars2, Megf6, Prl8a8, Sgtb, Msrb2, Or12e8, Or5k14, Klhl4, Cyp2d11, Mir615, Arhgef15, Alb, Ccdc177, Habp2, Mrps26, AI747448, Igkv4-91, Or5p62, Col4a6,
Slc16a9, Itm2a, Zdbf2, Lix1, Mtln, Or7e177, Polr1has, Mecom, Hoxc10, Aard, Col5a3, Or5j1, Tekt2, Cripto, Srsf5, Nexn, Gdf15, Cys1, Or4k51, Cd209b, A530016L24Rik, Naa30, B930078G14Rik, Or52ad1, Rabggtb,
Mrap, Zfp146, Rtraf, Vmn2r60, Tceanc2, Akr1c21, Micos10, Vmn1r172, Ces2c, SIGLEC5, Pate9, Shisa6, Sgcz, Or6c66, Ager, Or10j2, Blvra, Slc51b, Cdadc1, Bmp3, Gm12191, Eif1ad15, Rhob, Ctla2a, Pno1,
Kif3a, Tspan12, Tnnt1, Fam186b, Cdkn2b, Or4n4, Dusp1, C87414, Uaca, Prl, Or1d2, Mir181d, Gypa, Or11g24, Cldn6, Lrp3, Kit, Bhlha9, Mapt, Spem2, Cert1, Ftl1, Ndufs5, Faim2, D1Pas1,
Mir92-2, Cyp3a25, Lcn8, Mir34c, Lamb1, Gm7334, Serpina6, Samt4, Fgf15, Ctsf, Ect2l, Zfp212, Angpt1, Snrnp35, Tsnax, Sema3c, Pecam1, Zar1, Svs6, Dip2c, Esx1, Aplp2, BC038268, Rpl23a, Sash1,
Pdx1, Bhlhb9, Mir188, Hsd17b3, Kctd15, 3010085J16Rik, Slc22a13, Rassf7, Or8a1, Sval1, Mpo, Aamdc, 9330132A10Rik, Ak5, D030056L22Rik, Toporsl, Fgl1, Vmn2r75, Cstf2t, Mir1a-2, Cabp5, 1700058G18RIK, Ier2, Dnajc8, Tcim,
Lgalsl2, Zfp715, Tuba3a, Mir484, Cidea, Nlrx1, Or6b6, Abt1, Trcg1, Arl4d, Cntnap5b, Ankrd63, Hmgcl, Prss21, Ccdc141, Bpgm, Slc38a4, Ftsj3, Oas1d, Or8b3b, Or1l8, Thsd1, Csgalnact1, Or5ac17, Magoh,
Tmprss11g, Tpm2, Fhl5, Or5p4, Spink11, Defb14, Cyp2j11, Or3a1c, Vldlr, Cmtm4, Gm16497, Cldn23, Ifna11, Yes1, Necab1, Glb1l2, Ggcx, Ssxb10, Zfp830, Map2k6, Svs5, Or51m1, Stfa2l1, Chn1, Vmn1r17,
OLFR301, Or9g3, Fam13c, Fbxo45, Or8k22, Als2cl, Vit, Tex36, 1700011L22Rik, Kctd16, Prex2, Mir652, Heatr3, Slc5a6, Cartpt, Mdh1b, Sema3a, Or8b36, Mrnip, Mir675, Lrrc34, Or8c8, Nxt2, Cnbp, Or4c10,
Ccdc54, Asic2, Gpat3, Zic5, Tas2r129, Tceal3, Noto, DQ267101, Syp, Skint2, Sgk2, Dcdc2a, Myo18b, Map7d1, Ceacam12, Gm5646, Or4c52, Ppp1r14a, Snord22, Mir150, Ube2w, Kif17, Rnase11, Thbd, Nedd8,
Hacl1, Tulp1, Emb, C030048H21Rik, Fam186a, Krt72, Or8k3, Or2t6, Krt26, Npsr1, Riox1, Coxfa4, Pnpla8, Gm5709, Dmbx1, Pcdhb4, Vmn1r23, Fbln2, Pdia6, Npr1, Rtkn2, Polr2b, Gm14137, H2bc22, Arhgef12,
F2, Col1a2, Crygn, Maob, Usp17la, Mup21, Ddc, Tgfbr3, Or5b3, Rian, Mfn1, Cst8, Sp6, Fkbp2, Wnt2, Tmem92, Timm21, Or7g28, Or51aa5, Ang5, Ier3, Tram1l1, Rnu7, G0s2, Zfp804b,
Dach1, Drc12, Foxd4, Acvr1c, Pam, Csmd3, Tns1, Clec14a, Wbp4, Ino80e, Kcns1, Zfp738, Rnasek, Ceacam15, Or4x6, Klf14, Vmn1r54, Slco6d1, Dmrtb1, Slc40a1, Agbl5, Ugt2b35, 6430550D23Rik, Adam34l, Myot,
Psmc5, Cd36, Adgre4, Rnf113a2, Hs2st1, Sf3b4, Plod2, Rbakdn, Tcp11x2, Vmn2r-ps11, Avpr1a, Ehd2, Atp5po, Or8k16, 1110004F10Rik, Letm2, BC067068, Cyp2a22, Ift54, Ctsg, Etnppl, Aoc3, Slc22a27, Tamm41, Spaca7,
Cntnap3, Serpina3k, Flcn, Or9a4, Scara5, Myom1, Mir490, Or10z1, Lim2, Stard4, Tspan1, Armc12, Mir302b, Gabra1, Gnat1, Artn, Madcam1, Vmn1r66, Pax8, Mir547, Or9k2, Fbxo3, Vmn1r212, Chst9, Gm11426,
Slc7a12, Skp1, Trim44, Ndufb3, Twsg1, Olfr257, Rraga, Bex1, Cfap91, Gm16441, Egr4, Hp, Cyp2c65, Gpr50, Gfod1, Hpgd, Or5b124, Gjb1, Sh3bgr, Samt1, Gm9927, Or10ag57, Ccdc85a, Vmn1r171, Lipg,
Btbd17, Ccdc196, Hecw2, Ubl5b, Dmrta2, Opn1sw, Or52e19b, Unc13c, Spag11a, Kazald1, Gap43, Hapln3, Kifap3, Or10u4, Polr1g, Acta1, Sox1, Pacsin3, Rs5-8s1, Prb1b, Alpk3, Dnajc10, Slc35e4, Gm5901, Pros1,
Map3k15, Pldi, Gm4814, Arhgef9, Klk1b11, Rprd1a, Adam6a, Gnb1l, Dennd2c, Plin4, Hoxb5, Igf2bp1, Kdm5d, Gemin8, Gabrb1, Acat2, Cyp3a41b, Mep1a, Sox17, Pgf, Nkain4, Pcdh10, Cyp4f14, Psma8, Nmbr,
Ppfia3, Hoxd12, Clec4g, AU040096, Mir369, Atp12a, Adcy8, Col4a2, Ech1, Cd209f, Tbc1d8b, Ackr4, Ackr2, Gm10144, Or14a256, Colgalt2, Cyp2b10, Or1e17, Crip2, Gm4922, Slc5a12, Tph2, Hspa12b, Rnf152, Or5m9b, Fkbp4,
Shc2, Hmgn3, Sult1e1, Acot4, 2310002L09Rik, Mir20a, Tspan9, Mir665, Adra2c, Fam177a2, Hs6st2, Anapc2, Oog2, Slc27a6, Zfp541, Arxes2, Gja4, P3h2, Mtarc1, Qsox1, Ca1, Otor, Tubb4a, Gm5084, Dlx4,
Sctr, Pln, Mt3, Myh8, Skint8, Dennd5b, Fbll1, Il17a, Osbpl2, Kcnn3, Vsig4, Cxcr1, Fcna, Gm44504, Sdc2, Aldh3a2, Or9g10, Pdha2, Dpp6, Rtn4, Kdr, Cntnap5a, Bccip, Acot3, Flrt3,
Gm12830, Pdia5, Tmem52, Spata31g1, Nlrp9c, Or2d2, Mir124a-1, Vmn1r47, Tvp23b, Gm5919, Tex48, Krt82, Bet1l, Vmn1r1, Mrps17, Tsen2, Akap3, Mir208a, BC021891, Zfp980, Evc2, Iba57, Prickle2, Saa4, Zfp747l1,
LOC380994, Hnrnph2, Celf1, Perm1, Dpm1, Vmn1r246, Ppp4r1l-ps, Or14j7, Esd, Mme, Lrrn2, D8Ertd738e, Lhcgr, Adrb3, 9430021M05Rik, Trem1, Psmd9, Nrtn, Rimklb, Tmt1a3, Psg22, Sncg, Ces1e, BC048671, Kcnj14,
Apba2, Edn3, Kcne1, Ccr3, Sv2c, Poglut3, Hspa1l, Mir187, Nrxn2, Hunk, Fgf8, Cacnb2, Or52ab7, Rpl4, Tpi1, Gdf6, Pck1, Sdr16c6, Ccdc180, Sppl3, A730045E13Rik, Or14c41, Ugt2a3, Edn1, Hoxc5,
Spry2, Hmgn1, Or9s23, Snord61, Or4a78, Or12k8, Ednra, Tuba1a, Colec10, Pantr1, Rpl27a, Pcif1, Mir124a-3, Zbtb10, Sec11a, Ccnd2, Myl1, Ttc29, Anxa8, Tnnc2, Gm14164, Mmp3, Csdc2, Krt13, Gsto2,
Tmem255a, Tmigd1, Htr5a, St6gal2, D4Ertd617e, Mybpc3, Or2i1, Spata31d1a, Trpd52l3, Ehd4, Hsd3b3, Klf2, Fam43b, Chrna10, Ar, Pygo2, Rdh9, Ift38, 4930578G10Rik, Npnt, Pccb, H1f9, Ccn4, 4931414P19Rik, 5930403L14Rik,
Kcnv2, Aoc1l3, Tmem237, Katnip, Or6c35, 0610039K10Rik, Socs6, Or10n1, Or14a257, Il25, Serpine3, Magee2, Vmn2r-ps57, Pbrm1, Or6d12, Syf2, Rhox12, Spata31d1c, Cenpb, Gm10248, Aspdh, Lrrc23, B230206H07Rik, Jph4, Pdhb,
Or6n2, 4930447A16Rik, Or2w3, Pwwp4b, Rgn, Hfm1, Hepacam, Csta3, Prl2c5, Gsn, Pheta1, Scrn3, Or1af1, Slc37a3, Or52s1b, Or11q2, Epha2, Upb1, Xkr9, Cpa3, Kdm6b, Ddx43, H4c17, BC043934, 4833418N17Rik,
Cct8, Katnal1, Or5b116, 4930466F19Rik, Or4k35, Or12e9, Defb26, Eif4h, Tmed6, Gm6793, Wdr17, Myh2, Mpp7, BB014433, Ly6g6d, Ostf1, Cfap36, Gja5, Gm16498, Snhg5, Rbm12b2, Pard3b, Stfa1, Llph, Gprasp2,
Mir431, 4930449I04Rik, Sde2, 1700012B07Rik, Trim10, Kif27, LOC100502924, Or51v8, Gm136, Ccdc106, Or5b122, Or4m1, Sall4, G630022F23Rik, Slc2a12, Slc35d3, Or6c8, Or4c125, Rgs4, Rnd2, Crh, Galntl6, Gad1, Ociad2, Scn3a,
Sema3g, Alox5, Fxyd1, Mrfap1, Stpg2, Hyal6, 4930563M21Rik, Aph1a, Mis18a, Atp6v1c1, Ankrd53, Cutc, Or4c103, Rit1, C1ql3, Grid2, Adra1a, C1qtnf7, Fut1, Tas2r103, Cald1, Clp1, Exph5, Galr1, Entrep1,
Lzic, Hnrnpc, Acadm, Fam114a2, Ifi27l2b, Smim23, Dazl, Pdcd7, Or4f7d-ps1, Or5ak25, Gkn3, Kank4, Serpina1c, Hif1an, Ankrd1, Prlhr, Gm20604, Qrfprl, C8b, Znhit3, Vmn1r6, Tnni1, Tpm3, Trim15, F930017D23Rik,
Vmn1r196, Ark2n, Iyd, Otoa, Pals1, Ppp2r5a, Gpr12, Or5ac16, Pink1, Gm9899, Cwc25, Spata31e5, Gfra4, Pin4, Uba1y, Fggy, Itpripl2, Insyn1, Hcar1, Nsg1, C87499, Sstr1, Ttr, Tie1, Chrna5,
Hes1, Tspan7, Baiap3, Pdgfra, Phldb3, Gm10823, Trim63, Akap5, Vxn, Lhx5, 2410018L13Rik, 9330121J05Rik, Serpinb2, G6pc2, Gm4971, Zfp664, Zfp616, Fate1, Evx2, Serpina1f, Myo1b, Gm12238, Aldh2, Or52h2, Cox6a1,
Fbrsl1, Ppia, Lin28a, Abhd14b, Ston1, Zc3h8, Hormad1, L2hgdh, Aadacl2, Prss44, Gsdmcl2, Chrdl1, Chst2, Kcnn1, Pabpc4l, Epop, Heg1, Gm10494, Vps37d, Or5w8, Rtl4, Krt79, Klhdc9, Dbx1, Nudt6,
Vtn, Pramex1, Or51i1, Ncaph2, Msantd5f6, Tardbp, Tgm3, Marchf11, Vmn2r10, Hmgb1, Tsga8, Fcf1, Ano3, Esrrb, Tmem164, Cirsr, Wdr74, Adgrf5, Ndst4, Lmbr1, Hcn3, Mhrt, Mir299a, Prrg2, Ube2k,
Or2c1, Sh3rf1, Amer3, Mettl9, Teddm3, Igfbp6, Spcs1, Scn7a, Ccdc8, Ccnq, Rbm20, Ahsg, Wnt6, Nsmce3, BC034902, Or52l1, Ttc9b, Bloc1s4, Hbq1a, Vmn2r129, Serf1, Gc, Zdhhc17, AF529169, 5530400C23Rik,
Arln, Abca5, 1700028J19Rik, Rcor2, Or1j10, Rab11a, Retnlg, Pvalb, Gpr158, Gucy2d, Lsmem1, Or4d2b, Pcmtd1, Ptprg, Gm9871, Hsd11b1, Hnrnpf, Mafa, Gm5150, Krtap19-4, Rnf13, Tnni2, Prkar2b, Ccdc169, Adamts18,
Gm10048, Prkar2a, Abhd15, Col4a3, Bmi1, Serpinb11, Dolk, Rhag, Wdr47, Larp4, Spaca5, Erg, Hycc1, Defb28, Pls3, Ttll7, Cyp26b1, Ssbp1, Abcd2, Vmn1r219, Lipf, Fra10ac1, Cntn1, Serpinb6a, Myh1,
Ptp4a2, Ccdc68, Otol1, Spink1, Kif18b, Arhgap31, Mir543, Cyp1a2, Enkur, Mup6, Mir99ahg, Epha4, Fem1a, Rdh16, Arl3, Hapln2, Mrps30, Fgf18, Or5an10, Xkr7, Obscn, Msx1, Foxf2, Jcad, P3h4,
Podxl2, Tstd2, 1700013H16Rik, Endou, Nudt12, Myog, Anxa1, Glo1, Cmklr2, Pramel3e, Me3, Tspyl3, Or1n1b, Syde2, Srsf3, Mrgpra6, Pdlim1, BC028777, Or1e32, F930015N05Rik, Disp3, Ctsj, Ndufaf7, Fzd4, Rep15,
Tuft1, C2cd4c, Popdc3, Hmgb1-rs17, 4930596D02Rik, Or51ah3, Dao, Hsfy2, Mir24-2, BC022713, Or5w15, Apmap, Actr1b, Tmprss5, Mrgprb4, Mrpl44, Clic3, Msn, Zfp365, LOC546711, Epb41l4a, Bhlhe22, Dsg3, Gm11517, Slc27a5,
Or4f53, Pcdhb2, Rpl13, Hhla1, Vwf, Ptges2, Trim43b, Grm7, Ubc, Cpe, Hoxc8, Serp2, Hibadh, Mir29b-2, Gm4956, H2-M10.4, Npm3-ps1, Neurog3, Nanos3, Trub1, Mix23, Tril, Tnn, Zbtb8b, Akr1c13,
Hoxc6, Slc22a22, Cep97, Fnd3c2, Gm5941, Bet1, Krtap4-2, Or52n2c, Begain, Gpr165, Cyb561, Ccn3, Mir713, Gsdma2, Sh2d4a, Ildr2, Cd209g, Pcdhb12, Pnmt, Ndufa1, Gcc1, Calr3, Laptm4b, Mup20, Rab11b,
Slc27a3, Irs3, Spock2, Apold1, Mapre1, Lipm, Atpsckmt, Degs2, Odaph, Gpc5, LOC670059, Adgrl2, Eif4e1b, Rims4, Klk1b24, Taar6, Mir103-1, Krtap13-22, E130114P18Rik, Chil4, Cyp2b19, Or4c104, Npy5r, Serpinb1b, Gas5,
Casq1, Hoxa10, Myl2, LOC100041346, Hlx, AI661453, Vmn1r234, Selenof, Zfp951, Cpne8, Spatc1, Il31, Atoh7, Or6c219, Adra2a, Krt80, Defb2, Or10q3, Defb13, Rab28, Ccdc186, Hs3st2, Rpl24, Nrn1, Hmcn1,
Or5d35, Spata25, Mospd1, Or4c116, Ugt2b1, Dennd2a, Gm13884, Ptcra, Mageh1, Klk1b1, Mir455, Amy1, Or8b4, Ajuba, Cpne5, Dlgap1, Rbm8a2, Has1, Wnt2b, Htr2c, Mir323, Larp1b, Dnajc12, Klhl9, Cebpb,
Tdpoz8, Copz2, Mup4, Ces5a, Kcng2, Pdrg1, Mir382, Tal1, Stk33, Aldh1l1, Pak5, Fgg, Gm4847, Ttc4, Or6s1, Rnf144a, D430041D05Rik, Pcdhb20, Bpifb4, Pcdhb7, Spp1, Cdk5r2, Tmem178, Zfp366, Or1j17,
4930519G04Rik, Ednrb, Arl4a, Tmem182, Ugt2b36, Ddr2, Klhl31, 1700031F10Rik, Ryr1, Tjp2, Rida, Mgmt, Nme8, Apoa1, Chtf8, Or6c210, Klrb1c, Epb41l5, Gstm3, Gm5878, Zmat2, Gm5544, Wfdc6a, Kcnv1, 1110059G10Rik,
Tectb, Clec1b, Or8k27, Mir133a-1, Zfp740, Srl, Sorbs1, Magel2, Clic5, Acot1, Reps2, Fabp5, Ccdc47, Cav3, Habp4, Ptpn3, Or8d2b, Eci3, Slc52a3, Rtp3, Sprn, Mmab, Tnnt3, Dusp3, Fabp1,
Fbln1, Ppp1ca, Fam227b, Phf23, Prdm16, Cfc1, Bmper, Or5p57, Ddi1, Tagln, Tas2r126, Fat3, Prom1, Pfkm, Uprt, Lztfl1, Or51h5, Emilin1, Unc45b, Med18, Egfem1, Gm5113, Tmem109, Tat, Ddn,
Septin4, C130074G19Rik, Scgn, Chchd2, Bloc1s5, Sgip1, Cyp4a31, Carhsp1, Hoxc4, Arhgap20os, Nlrp4d, Mir125b-1, 3110070M22Rik, Foxe1, Ceacam14, Edf1, Fabp3, Defb44-ps, Clec3a, Gask1b, Proca1, Ptbp3, B230354O11Rik, Anks4b, Zranb2,
Clec10a, Ebf2, Dcx, Grhl1, Clec2l, Ajm1, Rprm, Il4i1b, Fibin, Gsx1, Dppa3, Tanc1, Slc17a6, Usp6nl, Or13ae2, Prkg1, Or51k1, B430209F14Rik, Mir137, Krt19, Decr1, Dmgdh, Rpl22, Mir344-2, Or11h4,
Gadd45g, Aldob, Aqp2, Or2t47, Ikzf5, Rpap3, Dmp1, Cracd, Vmn2r51, Ssr3, Atp6v1e1, Or7g29, Vmn1r205, Ifitm6, Apcs, Matn3, Gm10351, Rexo4, Or4k77, Cd9, Alyreffm10, Tcp11l2, Or5a3, 4932414N04Rik, Pah,
Vmn1r187, Or2m12, Cxcr4, Cyp2c70, Gpatch4, 4930486L24Rik, Dld, Shisa2, Msmo1, Drc11l, Rbm15b, Scel, Trhr, Tmem69, Rasgef1c, Mir24-1, Mir451a, S100a8, AI606181, Slc22a30, Atp2a1, Ptprr, Extl2, Dnajc5g, Fgf7,
Bmp8a, Rab18, Rbm48, Isl2, Tecta, Elf4, Krtap1-5, Brf1, Selenot, Ibtk, Lcn9, Kctd20, Or52e4, Gm5148, Zfp353-ps, Aif1l, Tbx15, Acaa1b, Otogl, Serpinb9g, Or12e1, Prr23a1, Cdc14b, Tomm40, Fam228b,
Cfap263, Or8h7, Luc7l3, Sly, Pou4f1, Aqp1, Or10ag60, Or5ac21, Kif7, Snord1c, Mirlet7f-1, Ihh, Grin2b, Myo3a, Ckm, Scn9a, Hoxd1, Tmem273, Npy2r, Me1, Uox, Mir29c, Or5b104, Ddx50, Ier3ip1,
Lrrn1, BC061194, Wnt1, Klra14-ps, Zfyve21, Or52e15, Prss2, Spag11b, Fam184b, Ckmt2, Or5af2, Or5ac25, Rbmx2, Lyzl1, Or5d36, Matn2, Tmem41b, 1700063H04Rik, Pygm, Ppp4r2, Hmgn5, Snurf, Itm2b, Ucn, Mir494,
Tas2r144, Vmn1r69, Col1a1, Reg4, Rergl, Or10d1b, Mcpt4, Ift70a2, Smc1b, Or8b44, Hypk, 1700003H04Rik, Tmem215, Dennd11, B3galnt2, Limch1, Irgq, Rtbdn, Emx2, Pramel27, Casq2, Ms4a4a, Tyro3, Ptrh1, Mir322,
Wnt5a, Cdc42ep5, Thap6, Nhp2, Mir27b, Lmod3, Pramel5, Cypt4, Gpr45, Cdhr2, Lrat, Sp9, Plk2, Fsaf1, Slc17a7, Abcb1a, Padi3, Masp1, Mat2b, Pate14, Or7d10, Brsk2, Or6c8b, Atl3, Drc11,
Cdx1, Abca8a, Idh3a, Serpina3c, Col5a1, Ppp1r3c, Slc25a20, Vstm2a, Vwc2, Igfbp5, Adcyap1, Pgam2, Mylk3, Taar9, Mir99b, Mfap1b, Pcnp, Arhgef26, Nap1l5, Impdh1, 9330155M09Rik, Glyatl3, Zdhhc19, Glipr1, Srfbp1,
Os9, Pate5, Rpl17, Smarca1, Myh10, Mgat1, Mogat1, Utp11, Styx, Ceacam2, Crispld2, Anxa5, Ttc21a, Cdx2, Ramp2, Or2n1d, Cend1, Pip4p1, 5730522E02Rik, Eps8l1, Klc4, T, Taf11, Leng1, L3mbtl4, Or52p2,
Glra3, 4921517D22Rik, Or8c17, Them7, Tmem35a, Pebp1, Or8k1, Prr33, Zkscan16, Sack1a, Etfa, Sis, Vasn, Slc66a2, Gm9372, Gpr17, Atp5f1a, Col4a5, Mir485, Acsm3, Cped1, Actn3, Nxph4, Slc6a20b, Gm4792,
Mcpt1, Or9m2, Isca1, Clec1a, Ina, Fzd6, Spop, Dsg1c, Mir540, Rbm46, 9830163H01Rik, Or2d36, Chchd2l2, Oaz2, Tlx2, Rnf141, Sult3a2, Serpine2, Actrt3, Eif3a, Atg4b, Pcyox1, Zic3, Ubqln3, Ccdc148,
Mrm2, Or10x4, Laptm4a, Prickle1, Taf1a, Or8k41, Mup5, Spag7, Or5d18, Unc119, Vegfd, Macrod2, Hsd17b6, Ttc23, Klrb1, Mir673, Or51a8, Spta1, Tcap, Adamts1, Krt9, Ca3, Leap2, Rbak, Trim71,
Anp32e, Ccdc9, Grxcr2, Cdv3, Itga3, Ndp, Calm2, Or51v14, Kcnmb4, Cby1, Actl11, Snapc2, Or13c7b, Cyp2c67, Glipr1l2, Cyp2c54, Wdr88, Cetn1, Or10ag52, Spz1, Gm527, Nlgn1, Hoxd8, Slc26a7, Tmub1,
Prc1, Or5g23, Or2n1, Vmn1r44, Szt2, Pld2, Ephx2, Pramel51, 1700001J11Rik, Smim30, Ankrd46, Amd1, Or10g1, Golga7, Tal2, Pou3f2, Mgl2, Crct1, Blcap, Zfp114, Atp1a2, Hmx3, Jmjd8, Tspan5, Magi1,
Or5w1, Plce1, Atp6v1g1, Mmp20, Prdx4, H2-M10.2, Or2d2b, Cfd, Smurf2, Trmu, Armcx3, Capstert, Cybrd1, BC088983, Fgf4, Bbox1, Dnajc13, Id4, Cxcr2, Gm5800, Fmo2, Otud7b, Mettl16, Pramel61, Adig,
Elof1, Mylpf, Cstdc2, Rs1, Popdc2, Or14c43, Inmt, Scp2, Kcnj11, Vmn1r50, Or1e22, Defb41, Mir707, Slc6a15, Gsdmc, Hnrnpk, Zcchc12, Il13ra2, Vegfa, Rnase2b, Zscan18, Slc6a4, Ankrd50, Col13a1, Bex4,
Col12a1, Prdm8, Npy1r, Npas3, Igfbp2, Esr2, Zfp821, Henmt1, Rn28s1, Phrf1, Or5al7, Akap12, Vmn1r218, 2310022B05Rik, Med4, Gsdmc2, Smad6, Hcn1, Cst12, Rrs1, Pip5kl1, Zmpste24, Mir690, Vmn1r43, Ftcd,
Rfx8, Ccn1, Serpinb7, Ccdc183, Ccdc126, Or5al1, Fgf23, Anapc16, Krt86, Or11h7, Serpina12, Snhg1, Mb, Filip1l, Atoh1, Majin, Morf4l1, Magea9-ps, Ca5b, Pxmp2, 1700001J03Rik, Esrrg, Acss3, Cldn13, AY702103,
Mir320, Rps14, Fgf1, Arrdc5, Cd101, Mphosph6, Acot5, Or4f6, Mc2r, Mup19, Cyp2d12, Col16a1, Ankrd40, Stmnd1, Ssmem1, Nynrin, Sft2d3, Pelo, Foxd3, Baiap2l2, Fgf3, Mir23a, Wnt10b, Best3, Chm,
Hnrnpa3, 4930527J03Rik, Myzap, Aplf, Nox4, Atp4b, Oog3, Nr4a1, Adam18, Scrn1, Rbm8a, Neb, Creld1, Gpr61, Atp1a4, LOC100040223, Slc33a1, Necab2, Prkrip1, Klhdc3, Gm14812, Dhrs3, Cd163, Rfx6, Or4c108,
Krtap19-5, Spart, Gm11541, Id3, Zfand5, Olig3, Nt5c1a, Ifna16, Hykk, Acnat2, Mir26a-1, 4930519F16Rik, Or4k52, Smarca5-ps, Ppcs, A830021K08Rik, Lmo7, Or4a79, Zscan10, Morc2b, Mrps14, Cidec, Gm9917, Lgalsl, Foxl3,
BC048507, Adipoq, Notum, Rhox3e, Mogat2, Rbp1, Fbln5, Slc22a26, Capns1, Tmem45a2, Dusp29, Hdgf, Mirlet7g, Col8a2, Ddx3x, Cfap43, Or9k7, Dhrs7c, Polr3gl, AI462493, St8sia5, Sprr2f, Gdi1, Cnksr3, Or2f1,
Wfikkn2, Chmp3, Hbb-b2, Arl14, Synpo2l, Scgb2b26, 8030474K03Rik, Higd1b, Mageb16-ps1, Atp2c2, Tgm5, Stard13, Bpifb9a, Klb, Eif3c, Or52r1c, Higd1a, Fzd2, Fto, Pdzd2, Hoxd4, Tspan13, Lmo2, A630052C17Rik, Ear12,
Cavin2, Hao1, Thrsp, Col3a1, Spata9, Tmem89, Htr2b, Tssk2, Slc38a1, Nfib, Itgb1, Or6c69c, Glb1l3, Gtf3c2, Tacc1, Garem2, Ms4a20, Mtnr1b, Nxph2, Ephb4, Celf4, Ddrgk1, S100a5, Fbxo2, Or9g4,
Pxdc1, Vax1

Down-regulated or lower (8457):
Mogs, Slc26a6, Dmtf1l, Lce3a, Tmem52b, Sfr1, Polr3d, Nrxn2, Ccdc102a, Klrg2, Gpbar1, Togaram2, Ift52, Gtsf1, Atp9a, Otop3, Ptms, Izumo1, Or8g55, Robo3, Hmgb4, Slc61a1, OLFR403, Cox15, Rln3,
Bmp5, Mims2, Mrgprx2, Sphk1, Exd1, Gsdmcl2, Or51aa5, Eva1a, 1700018B24Rik, Notch3, Lrrc15, Trim3, Hdgfl1, Or56b2j, Or8g33, Insm2, Fbxw8, Gngt1, Laptm4b, Zpbp, Svs3b, Etl4, Cfap54, Rragd, Phyhip,
Vcf2, Gm5590, Slc22a17, Arap3, Farp2, Kcnq3, Bpifc, Or2j6, Mir452, Slc5a4a, Atrnl1, Itga1, Baalc, Gria4, Anapc11, Upk3a, Olfml1, Hebp2, Fam50b, Ccdc138, Cldn12, 1700084P21Rik, St13, Hic1, Zfp799,
Garin5a, Fam47e, Gas5, Cdkn2c, Stx17, Nacad, Myrf, Supt7l, Neurl2, Snord8, Klf15, Sbk2, Cnnm1, Piga, Lyg1, Slc25a14, Siah1a, Phldb2, Dlk1, Pnlip, Peg10, Cnga4, Ppm1k, Sox10, Foxn1,
Stab1, Sox15, Add1, Mmp1a, Amotl1, Vmn2r60, Nanog, Or8k33, Nudt7, Pcdhb5, 6530402D11Rik, LOC100041256, C130046B21Rik, Gm10230, Gpr3, Eif1ad4, Ly6k, Igfbp4, Cplx1, Cadps, Gm1553, Ccdc81, Cfap299, Acan, Rpl39l
